# methotrexate-6654

Organism: Homo sapiens
Source: Harmonizome dataset CMAP Signatures of Differentially Expressed Genes for Small Molecules
Set type: small molecule perturbation
Association: gene-small molecule associations by differential expression of gene following small molecule perturbation
Measurement: gene expression by microarray

Increased expression (97):
AGTR1, AKAP13, AKR1C2, ANK2, ARHGAP28, ASCL1, AVPR1A, BAIAP3, BCL2L10, BMP8A, BTG2, CCDC181, CCDC82, CCR7, CDC14B, CFLAR, CHAT, CLEC4A, CNTNAP2, DCHS2, DEFB4A, DHRS9, EDN3, EED, EML2,
ENPEP, ERMAP, EZH1, FCER2, FGB, FOXO4, GAB1, GREB1L, GZMK, HEMK1, HOXC5, HS3ST2, HTR1F, ICAM5, IDH2, INPP5J, ITGA4, JPH3, KANSL1L, KCNAB1, KCNJ5, KIR2DL5A, KLF13, KMT2A, LAMA4,
LMX1B, LPA, LRRK1, LSP1, MAGEC3, MEP1B, MTMR7, NPAS1, OAS1, OLFM1, OPRL1, PAOX, PASK, PDCD6, PDE4B, PDE4DIP, PDGFRA, PIK3IP1, PMEL, PTGER1, PTPN1, RAB36, RASA3, RASAL2, RELB,
RETREG1, RHO, RRN3P1, RS1, RUNX1, SCN2A, SCUBE3, SERHL2, SFI1, SH2D3A, SH2D3C, SLC2A3, SLC34A2, SNCA, SPRYD7, SRP72, TOX, TTLL4, VAMP1, VPS16, WSB1, ZZEF1

Decreased expression (95):
GPR39 MEFV STRN TFAP4 EIF5A2 BAK1 CLEC16A THRAP3 TAB1 MAP4K2 ZNF214 BICRA IFIT3 TCF7L1 SPACA9 ALDH2 APOLD1 DHRS2 RASSF8 ADAM23 H2BC15 ALPK1 ARHGEF28 MOCS3 FKBP10
DTX2 XAB2 DEPDC1 ZNF141 TOM1 ZMAT5 RAB3A EDIL3 FAT4 MVP CLDN14 PRB3 NPIPB15 GCNT2 TUBA4B ATAD5 PAK6 DLK2 ATG16L1 WDR25 RAB33B STON1 ZNF816 ERN2 H2AC14
FUT1 TGFBI PMCH GLS2 H2AJ TBL1XR1 ZNF391 KRT8P12 SNORA21 HOXC8 H1-3 LOC202181 TAOK1 ANXA2P1 AOC2 FA2H GPC3 HDAC11 CCDC198 PRR4 TTN TBC1D8B LRIG2 IFI44L OSMR
GTF3C5 LMNB1 GALK1 CDCA8 CPLANE1 ZNF768 C10orf88 RASSF1 CRYGC MAGEF1 AFAP1 H2AC15 HSF2BP CD82 OR7E47P NR1H3 FBXW7 PRKAR2B SYNPO ZNF134
